AA-45-SU80_0.01uM
Homo sapiens, Harmonizome dataset NIBR DRUG-seq U2OS MoA Box Gene Expression Profiles

Dose=0.01uM, Phenylpiperazine (Novartis, 7096)

Link: https://pubchem.ncbi.nlm.nih.gov/compound/7096
Set type: drug perturbation
Association: gene-drug perturbation associations by differential expression of gene following drug perturbation
Measurement: gene expression by RNA-seq

Increased expression (4):
BLVRB LDHB EIF3K JPH3
